Organism: Mus musculus
Source: Enrichr library RummaGEO DrugPerturbations 2025
Set type: genes differentially expressed after treatment with a drug or compound
Resource: https://rummageo.com/

Up-regulated or higher (503):
Abat, Abcb6, Abcd3, Abcg8, Acsf3, Acsl3, Acvrl1, Acy3, Adam9, Adamtsl5, Adgb, Adgra3, Adhfe1, Aebp1, Aif1l, Ak1, Ak4, Akap7, Alas1, Aldh1l1, Aldh4a1, Aldoc, Alg2, Alg3, Alg9,
Alx1, Amotl2, Ankfn1, Ano1, Ano3, Apex2, Aph1b, Arhgef10l, Arl11, Armcx3, Arpin, Art5, Arvcf, Asns, Atat1, Atl1, Atp6v0a1, Atp6v0e2, Aurkb, Azgp1, B3galt5, B4galt4, Bace2, Bahcc1, Baiap2l1,
Bcl2l2, Bex3, Bfsp2, Bloc1s5, Bltp3a, Bmpr1a, Bnip3, Bphl, Brs3, Btbd3, Bub1, C2cd2l, Ca13, Cadm4, Camk2n2, Caskin2, Cav2, Ccdc136, Ccdc24, Ccdc51, Cd151, Cd276, Cd302, Cd63, Cd81,
Cdc42ep4, Cdc42ep5, Cdh13, Cdh19, Cdhr4, Cdkn3, Cenph, Cenpm, Cenpn, Cenpv, Cgrrf1, Chchd6, Chek1, Chlsn, Chst14, Cip2a, Cited1, Ckap2l, Ckap4, Ckb, Cldn12, Clmn, Clvs1, Cmbl, Cnn3,
Cntfr, Col4a5, Copz2, Coq8a, Cox7a1, Cpeb3, Cpne2, Cpne4, Cpped1, Cpq, Crat, Csad, Ctnnbip1, Ctu1, Ctxnd1, Cul7, Cutc, Cyp4b1, Cyp51, Daam2, Dab2ip, Dclk1, Dct, Dcxr, Ddah1,
Dennd2b, Dhrs2, Diaph3, Dip2a, Dmrta2, Dmwd, Dnai1, Dnal4, Dnhd1, Dnph1, Dock1, Dpp7, Dusp16, DYNLT2, Ect2, Elapor1, Eml2, Enho, Enpp2, Eogt, Hlf, Epb41l5, Epdr1, Erbb3, Erlin1,
Etv5, Evc2, Eya1, Fabp7, Fads1, Fam135a, Fam174b, Fam222b, Farp1, Fblim1, Fbln1, Fbxl7, Fbxo30, Fbxo44, Fbxw9, Fem1b, Filip1, Fkbp10, Fkbp14, Fkbp6, Fkbp9, Fmn1, Foxm1, Frk, Frzb,
Fscn1, Fxyd1, Fzd1, Gab2, Gadd45a, Gamt, Garem1, Gas7, Gatd3a, Gdf9, Gemin2, Ggt7, Gjd3, Gng11, Gng12, Gng7, Gpc6, Gpr137b, Gpr143, Gpr158, Grk5, Guca1a, Gucy2f, Gulp1, H6pd,
Hacd1, Hapln1, Hfe, Hhatl, Hhipl1, Hpse, Hrob, Hs2st1, Hsd17b11, Hspb2, Hspg2, Ift22, Igsf8, Ikbip, Il4, Inppl1, Insc, Intu, Ip6k2, Irak1bp1, Itga5, Itga9, Itpripl2, Jcad, Kbtbd7,
Kctd17, Kif13a, KIF4A, Klf15, Klhl13, Lama4, Lamc1, Laptm4b, Lgr4, Lhfpl2, Lmna, Loxl3, Lpcat2, Lpin3, Lrfn4, Lrp12, Lrrc40, Lrrc57, Lrrc71, Lrrc75a, Lrrfip2, Fez1, Macrod2, Maged2, Map3k10,
Map6, Mapk8ip1, Mcam, Mcm10, Mecr, Megf10, Miga2, Mis12, Mitf, Mkrn2, Mllt11, Mlph, Pfn2, Mpzl1, Mras, Mreg, Msantd3, Mtrf1, Mtss2, Mvb12b, Mybl2, Mylk, Myo5a, Naa80, Nav3,
Ndrg4, Ndst2, Ndufaf6, Nectin2, Nek6, Nicn1, Nicol1, Nipal3, Nln, Nnt, Nol4l, Nop9, Npdc1, Npnt, Npr2, Nptxr, Nrip3, Nt5c3b, Nxpe4, Oaf, Ogdh, Oip5, Osbpl1a, Osbpl6, P2rx7,
P3h1, Pacsin3, Pafah2, Pak1ip1, Pak4, Palm, Pard6g, Pcbp1, Pcolce, Pdzd11, Pdzk1ip1, Peg10, Pex16, Pgap4, Phka1, Phlda3, Phldb1, Phldb3, Pianp, Pih1d2, Pik3r3, Pkia, Pla2g2e, Plekha8, Plekhh3,
Plpp2, Plpp3, Plrg1, Plscr4, Plxna1, Plxnb1, Plxnd1, Pnpt1, Polh, Pomk, Pon3, Prdm16, Prdx1, Prickle1, Prkaa2, Prkg1, Prrg2, Prss12, Psma1, Ptk2, Ptpn3, Ptrh1, Rab23, Rab31, Rab38,
Rab4a, Rad51ap1, Ralb, Ralgds, Rap1gap, Rapgef3, Rasef, Rasgrp3, Rcc1, Rec114, Recql5, Rep15, Retsat, Rfc4, Rgl3, Rgmb, Rgs12, Rhoc, Rhou, Rnf128, Rnf207, Rnft2, Rpgr, Rps6ka6, Rrm2,
Rtkn, Rusf1, Ryk, Sardh, Sash1, Scamp5, Sccpdh, Scrg1, Sdf2l1, Sdsl, Sec14l1, Sec14l2, Sema3b, Sema4c, Septin10, Sestd1, Sgcb, Sgip1, SGO2, Shb, Shc4, Shq1, Shroom2, Slc12a4, Slc12a9,
Slc19a2, Slc25a10, Slc25a34, Slc27a4, Slc2a5, Slc2a8, Slc33a2, Slc35f1, Slc37a2, Slc38a7, Slc45a2, Slc51a, Slc66a1, Slc6a17, Slc6a8, Smo, Smtnl1, Snca, Snta1, Snx24, Snx8, Sorbs3, Sort1, Sowahc, Sox6,
Spats2, Spdl1, Spire1, Spmip4, Spsb1, Spsb2, Spsb4, Src, Sspn, Stard8, Steap3, Stom, Syngr1, Syt9, Tbc1d12, Tbc1d16, Tbc1d19, Tbx2, Tceal8, Tcn2, Tjp2, Tlr3, Tmcc2, Tmem106c, Tmem141,
Tmem17, Tmem176b, Tmem179, Tmem185a, Tmem185b, Tmem205, Tmem237, Tnfrsf11b, Tns2, Top1mt, Tpd52l1, Traf4, Trh, Trim63, Trnp1, Tspan10, Tspan9, Ttc21b, Ttll12, Ttll7, Tubb3, Tubb6, Tyro3, Uaca, Upp1,
Uxs1, Vcp, Vcpkmt, Vdac1, Vgll3, Vwf, Wdfy2, Wdpcp, Wdr31, Wee1, Wfs1, Wtip, Xpnpep1, Zbtb10, Zbtb47, Zc2hc1a, Zc4h2, Zdhhc2, Zdhhc23, Zfp239, Zfp37, Zfp46, Zfp462, Zfp532, Zfp90,
Zfyve21, Zfyve9, Zscan22

Down-regulated or lower (220):
Grik4, Sidt1, Cd53, Lsp1, Rps8, Rps9, Rpl35a, Rps17, Nop53, Rnf125, Itgax, Rplp1, Lratd1, Ipcef1, Skap1, Ablim1, Ppp1r18, Rplp0, Cd5, Cd2, Gmfg, Prrt1, Rpl34, Arhgef3, Rps7,
Rpl8, Rpl23, Tbc1d10c, Crlf2, Stk26, Lef1, Traf3ip3, Ccr7, Myo1g, Arhgap15, B4galnt1, Tnfsf8, Nsa2, Rhof, Itk, Ikzf3, Rac2, Pglyrp1, Rpl27a, Nras, Rpl30, S1pr4, Fgd3, Egr3, Rpl11,
Rpl10a, Cacna2d3, Ptprcap, Il21r, Cd6, Rpl35, Psd4, Rinl, Rack1, Klhl6, Srsf5, Satb1, Pglyrp2, Trim25, Mfng, Myl12b, Rpl14, Tent5c, Ifng, Nova1, Nedd9, Prickle3, Ncf4, Rpl39, Rpsa,
Homer1, Gprin3, Chst15, Sh2d1a, Med21, Gpr132, Rps21, Rpl12, S100a6, S1pr1, Arl4c, Ikbkb, Fau, Dusp23, Grap2, Acap1, Ypel3, Cnot6l, Vopp1, Hcls1, Gzmk, Il7r, Ets1, Rps4x, Rpl9,
Rpl19, Rps18, Rpl13, Ptprc, Traf1, Gtf2a1, Rpl5, Hdgfl3, Rps13, Tbx21, Rpl38, Samd3, F2rl1, Gzmb, Ltb, Itgb7, Btg2, Cd247, Cd96, Uba2, Pik3r5, Myo1f, Rpl13a, Rasgrp1, Rpl18,
Spef2, Clcf1, Eef1b2, Parvg, Spint2, Rpl23a, Col4a3, Itm2a, Rpl17, Cnp, Rapgef6, Rpl18a, Jaml, Nsg2, Cst7, Cd3g, Il18r1, Rpl15, Rps3a1, Rps3, Rps14, Rps19, Klk8, Zeb1, Rps15,
Lfng, Sorl1, Il27ra, Gimap1, Rps25, Rps27a, Cd47, Gpr65, Rps24, Cd28, Card11, Peli1, Lpxn, Cd3e, Zc3h12d, Fcho1, Kbtbd11, Cd101, Pde3b, Cd8a, Gngt2, Rps20, Sipa1l3, Sash3, Rpl3,
Tnfrsf25, Themis, Ikzf1, Atp2a3, Vsir, Bcl3, Gpr18, Neurl3, Spata13, Cd3d, Rps10, Dpp4, Rps16, Pced1b, Apbb1ip, Shisa5, Mbnl1, Txk, Rplp2, Cxcr6, Trp53i11, Cd55, F2r, Jak1, Dock2,
Rpl4, Evl, Fam107b, Hcst, Trpt1, Lcp1, Rpl24, Rps29, Sla, Alg11, Sh2d2a, Sell, Ptk2b, Ctsw, Cxcr4, Rhobtb2, APOBEC3H, Ccdc88b, Nkg7, Dmrta1

Gene set: GSE134191 6 V 5 METFORMIN MOUSE
Study: GSE134191
